Set: LJP005 MDAMB231 3H-WH-4-025-1.11
Species: Homo sapiens
Database: Enrichr library LINCS L1000 Chem Pert
Set type: genes differentially expressed after treatment with a drug or compound
Resource: https://clue.io/

Up-regulated or higher (29):
- ALDH1A3 (aldehyde dehydrogenase 1 family member A3)
- BHLHE40 (basic helix-loop-helix family member e40)
- CD55 (CD55 molecule (Cromer blood group))
- CGA (glycoprotein hormones, alpha polypeptide)
- DDIT4 (DNA damage inducible transcript 4)
- DMBT1 (deleted in malignant brain tumors 1)
- EFEMP1 (EGF-like fibulin extracellular matrix protein 1)
- GATA3 (GATA binding protein 3)
- H1-0 (H1.0 linker histone)
- HLA-DQA1 (major histocompatibility complex, class II, DQ alpha 1)
- KRT14 (keratin 14)
- KRT18 (keratin 18)
- KRT6B (keratin 6B)
- KRT7 (keratin 7)
- LSM5 (LSM5 homolog, U6 small nuclear RNA and mRNA degradation associated)
- MKNK1 (MAPK interacting serine/threonine kinase 1)
- MTUS1 (microtubule associated scaffold protein 1)
- NFKBIA (NFKB inhibitor alpha)
- PDE4B (phosphodiesterase 4B)
- PLIN3 (perilipin 3)
- PMP22 (peripheral myelin protein 22)
- PTGES (prostaglandin E synthase)
- RIPOR2 (RHO family interacting cell polarization regulator 2)
- RUBCNL (rubicon like autophagy enhancer)
- SCN3A (sodium voltage-gated channel alpha subunit 3)
- SERPINA3 (serpin family A member 3)
- SNAP25 (synaptosome associated protein 25)
- STAT3 (signal transducer and activator of transcription 3)
- TNFAIP3 (TNF alpha induced protein 3)

Down-regulated or lower (34):
- TCN1 (transcobalamin 1)
- FRZB (frizzled related protein)
- ADD3 (adducin 3)
- PEG10 (paternally expressed 10)
- OSBPL1A (oxysterol binding protein like 1A)
- PIN1 (peptidylprolyl cis/trans isomerase, NIMA-interacting 1)
- WT1 (WT1 transcription factor)
- JUN (Jun proto-oncogene, AP-1 transcription factor subunit)
- VCAM1 (vascular cell adhesion molecule 1)
- EIF1AY (eukaryotic translation initiation factor 1A Y-linked)
- AGR2 (anterior gradient 2, protein disulphide isomerase family member)
- UCHL1 (ubiquitin C-terminal hydrolase L1)
- TAGLN (transgelin)
- NPY1R (neuropeptide Y receptor Y1)
- CCL8 (C-C motif chemokine ligand 8)
- PDGFD (platelet derived growth factor D)
- HMGN3 (high mobility group nucleosomal binding domain 3)
- PDGFC (platelet derived growth factor C)
- TENT5C (terminal nucleotidyltransferase 5C)
- EPCAM (epithelial cell adhesion molecule)
- MMP9 (matrix metallopeptidase 9)
- RPS4Y1 (ribosomal protein S4 Y-linked 1)
- NKG7 (natural killer cell granule protein 7)
- TFF1 (trefoil factor 1)
- FOLR1 (folate receptor alpha)
- CP (ceruloplasmin)
- SLC3A1 (solute carrier family 3 member 1)
- G0S2 (G0/G1 switch 2)
- CRISP3 (cysteine rich secretory protein 3)
- CXCL8 (C-X-C motif chemokine ligand 8)
- LY75 (lymphocyte antigen 75)
- CCN3 (cellular communication network factor 3)
- FAM30A (family with sequence similarity 30 member A)
- DDX3Y (DEAD-box helicase 3 Y-linked)
